CPC006 AGS 6H-hki-272-10.0
Homo sapiens, Enrichr library LINCS L1000 Chem Pert

Set type: genes differentially expressed after treatment with a drug or compound
Resource: https://clue.io/

Up-regulated or higher (101):
CPD, ASRGL1, CCL25, INVS, WWOX, DTX2, CCNG2, CSK, DYNC2LI1, HSPA14, TBC1D1, MLEC, ERLIN1, COPS8, LDLRAP1, MARS1, IKZF1, PWP1, HTR5A, CEP76, TJAP1, ATF4, PKP3, WFDC8, KCND3,
PTK2B, RRP8, CBLL1, PPFIBP2, ACOX1, CUL4B, AASS, PPBP, CHRNA9, ACTL7A, NPEPL1, CTSL, KLHL26, DCAF10, IQGAP1, ABI2, ABCC8, NPTN, ASB4, CNTNAP2, COPS7B, INTS9, NR4A3, SLC27A3, PPARG,
IGF1R, GRIK1, TM4SF1, ITSN2, HAVCR1, PPP1R16B, PRKCI, CDHR1, CFAP68, MVB12B, CXCL11, PPM1B, H2BC8, DRD2, ADH5, PRPF18, ENTREP3, ERG28, NOTCH1, CA14, DNAJB4, C2CD5, DTNA, LSM14A, APBA1,
NAXD, ACD, CXCL10, BRD3OS, LMX1B, IL16, CPSF4, BTF3P11, DSP, CMAS, RTN3, ALDH1L1, NR3C1, CAB39, JMJD7, ADAM28, KCNK5, ADCY9, FBXO9, IGHM, ALDH3A2, CYP2W1, GFUS, DTL, ETF1,
FRZB

Down-regulated or lower (67):
ALDOA, MCTP1, BRCA1, GNAI3, EHMT1, RXYLT1, ADGRB3, ATF7IP, ATP4A, CLEC1B, AMPH, CCL5, NMT1, GATA3, FXYD5, ADSL, STAMBP, ASGR2, ABCA5, BRCA2, ZNHIT6, ICMT, NPRL2, BABAM2, EED,
BMP2K, CDK1, HGF, ZNF862, ADAMTS2, CDK6, ATP12A, FKBP4, ZNF783, GABRA4, ACO2, HTRA1, ATXN7L1, CASP10, UBE3B, BMP7, APEH, TNFRSF4, DDX11, FAM13A, APOC4, CYP1A1, RPN1, RAB27A, CIB2,
API5, HADHA, GLRX, LPGAT1, SH3BP5, CRYZL1, ZNHIT2, AKR1C1, ZNF79, ATG12, BDH2, FAM135A, ZNF287, GCAT, JADE2, GINS2, STAT5B
